Organism: Homo sapiens
Source: CM4AI KOLF21J CRISPRi Gene Perturbation Atlas, Harmonizome

Up-regulated genes (226):
ACKR1 ACTL6A ADAT1 ADIRF ADTRP AIMP2 ANKRD20A1 ANXA9 APOA5 ARHGEF38 ARSF ASB4 BCL2A1 BEST3 BICC1 BIN2 BLMH C13orf46 C17orf100 C1orf141 C8orf74 CABP7 CANT1 CAV1 CBX8
CCDC169 CCDC42 CCNB3 CD22 CD300LF CENPC CFAP141 CFB CHODL CHRNB2 CIB3 CLDN16 CLDN5 CLEC4C CLEC5A COL6A5 COMMD7 CPA2 CPLX4 CRH CRISP1 CRTAM CRYAA CTRB2 CYP26B1
DBP DDAH2 DERPC DIPK1C DLX6 DMBX1 DYNC2I1 E2F7 EGR4 EIF2S3B ENPP7 ENTPD3 EXOC3L4 F2 FAM131C FAM237B FAM53C FBXO46 FEZ2 FKBPL FOXP3 FRG2C GADD45B GALE GALNT5
GBP6 GCN1 GDF10 GGTLC2 GJB1 GLYATL3 GOLGA8J GPR141 GPR142 GPR37L1 GPR75 GPRC6A GUCY1A1 HAGH HCRT HCRTR2 HIC1 HKDC1 HLF HNRNPD ICAM5 ID1 IGFL2 IRAG2 IRF5
JCHAIN JPH4 JSRP1 KCNA2 KCNA5 KLHL27 KNG1 KRABD2 LOC124909439 LRFN5 LRRC15 LRRC43 LRRC73 LSM1 LY6H LY6L LY6S MAP3K7CL MDGA1 MYADML2 MYO1A NANOGNB NAPSA NDUFB11 NPFFR2
NRXN2 NTN5 NTSR2 NUTM2B OPTC OR10A6 OR7C1 P2RX1 P2RY6 P3H3 PADI1 PAX3 PCDHB10 PCP2 PDZD9 PERM1 PITX2 PLA2G4E PMCH PMP22 PNRC2 PRDM12 PRR22 PRSS41 PRSS58
PSAP PSMA8 PSMD10 PTER PTGFR PTPN22 PTPRE PVRIG PWWP2A R3HDML RAB11FIP5 RACK1 RERGL RGPD4 RGS9BP RMND5A RNF17 RNF224 RPL39 RPS3 RRAD S100B SAMD7 SCHIP1 SDR16C5
SERPINA11 SFTPB SGK2 SIPA1 SIX6 SLC22A14 SLC28A2 SLC7A6OS SMIM36 SMN2 SMPD3 SPACA4 SPATA3 SPEGNB ST6GALNAC1 STOML1 STPG3 TAF7L TAS2R43 TCAF2 TCN1 TDRD9 TFAP2A THPO THSD1
TIMD4 TM2D1 TM2D3 TMED9 TMEM176A TMEM191C TMPRSS11F TNR TPBGL TREM2 TREX2 TRIM55 TSGA13 TSHB TSNAXIP1 UCHL3 UTS2 VEZT VSIG10L2 VSIR YIPF4 YPEL5 ZBTB32 ZNF436 ZNF493
ZNF572

Silenced gene: COBL
